Organism: Homo sapiens
Source: Harmonizome dataset NIBR DRUG-seq U2OS MoA Box Gene Expression Profiles
Set type: drug perturbation
Association: gene-drug perturbation associations by differential expression of gene following drug perturbation
Measurement: gene expression by RNA-seq

Increased expression (2):
AKR1B15, TAGLN

Decreased expression (3):
- SGCB (sarcoglycan beta)
- CDC42BPB (CDC42 binding protein kinase beta)
- CFAP298 (cilia and flagella associated protein 298)

Gene list: AC-67-PZ77_1uM
Dose=1uM, Lorlatinib, inhibitor of ALK targeting ALK, ROS1 (Novartis, 71731823)
Link: https://pubchem.ncbi.nlm.nih.gov/compound/71731823
